# Facilitates Quantitative Msx1-Overexpressed C2C12 GSE150349 1

Organism: Mus musculus
Source: Enrichr library RNAseq Automatic GEO Signatures Mouse
Set type: genes differentially expressed between conditions of a GEO RNA-seq study

Up-regulated or higher (250):
Ndrg1, Ctsb, Tpcn1, Pdgfrb, Tnfrsf21, Gas6, Synpo2l, Plau, Ces2e, Kif26b, Ltbp3, Ece1, Tmem140, Ppl, Spred2, Trabd2b, Igfbp4, Notum, Gpnmb, Txnip, Plxna4, Arhgef6, Igfbp2, Pmp22, Antxr1,
Ces1g, Mylk3, Jup, Aspa, Nkd2, Serinc3, Irs2, Kcnk2, Epn2, Aldh3a1, Tmcc3, Greb1, Col14a1, Muc6, Gm13889, Tspan11, Prelp, Aqp1, Rdh10, Gpc1, Chi3l1, Itga11, Ltbp2, Cpq, Dock8,
Tbx3, B3gnt2, Serpinb9b, Smpdl3b, Slit2, Cpe, Rnf144b, Tenm4, Scn5a, Selenop, Fam180a, Islr, Cbx7, Vegfa, Eeig1, Elfn2, Cdcp3, Ace, Rybp, Sp100, Tnnt2, Nupr1, Il6ra, Padi2, St6gal1,
Olfml3, Lctl, Mmp11, Ackr4, Col4a2, Tmem158, Inhbb, Spns2, Ces2g, Rapgef3, Dab2, Dlg5, Sema3c, Htra1, Prex1, Abca9, Axin2, Nrbp2, Serpina5, Colq, Crim1, Pdxk, Nox4, Cacna1a, Enpep,
Plcg2, Igfbp5, Ccbe1, Ror1, C3, Cyp26b1, Nt5e, Aldh1a1, Slc40a1, Lama5, BB114814, Cerk, Slc6a6, Dpt, Wnt4, Steap3, Enpp2, Madd, Ly6c1, Efnb1, C1s1, Mims2, Fbln5, Dlx3, Tg,
Card10, Slc6a2, Bmf, Tbc1d16, Mgp, Als2cl, Gas7, Clu, Ccn4, Nos1, Ccn5, Stra6, Acot1, Gadd45a, Osbpl3, Spry1, Lgi4, Slc22a14, Ctsh, Kctd14, Mrgprg, Clec16a, Slc9a9, Atp1b1, Cdh13,
Fam43a, Afap1l2, Cxcl15, Fbln1, Loxl4, Tnfsf9, Adamts15, Tinagl1, Aldh2, Tnfrsf23, Gm15280, Jade2, Fgfrl1, Abca2, Mertk, Podxl, Msx1, Plekha6, Mn1, Thbd, Col6a2, Tnfrsf22, Col23a1, Aebp1, Zfp862-ps,
Sh3rf2, BC025446, Clec3b, Cx3cl1, Acaa1b, Porcn, Cgnl1, Mical2, C1qtnf1, Bgn, Bmp7, Bpifb5, Nrcam, Lgr5, Klhl30, Abca8b, Itga10, Mthfr, Lbp, Abca8a, Col4a1, Cmklr1, Foxa2, Apoe, Rasgrf1,
Fbxw17, Cspg4, Gli2, Afdn, Pi16, Timp3, Mgat3, Igfbp3, Htra3, Alpl, Pltp, Synpo, Lgr6, AC149090.1, Atp6v0e2, Prr5l, Pappa2, Aff3, Zap70, Nuak1, Ltbp1, Plxna1, Galnt15, Ltbp4, Kirrel3,
Dcn, Sned1, Fmod, Lamb3, Insc, Shisal1, Itgb5, Angpt4, Srgap3, Sik1, Fgfr1, Adamtsl2, Xxylt1, Mmd, Sod3, Kank1, Tnxb, Metrnl, Nbl1, Adh1, Hlf, Smoc2, Net1, Mturn, Thbs2

Down-regulated or lower (249):
Aoc3, Eya4, Col4a5, Adgrl2, Cdh2, Nadk2, Dchs2, Fam111a, Npy1r, Hnrnpa1, Ckap2, Ccnb1, Zyx, Tpx2, Nr4a2, Tsc22d1, Has2, Perp, Kif4, Sfrp2, Cck, Ndrg2, Slc6a17, Adam19, Pde4b,
Six1, Cenpe, Tmeff2, Kif20a, Dpysl3, Gm5590, Adgrl3, Phlda1, Slc27a3, Cd24a, Lurap1l, Cbr2, Ncapd2, Cd109, Ca13, Dkk2, Ca5b, Prkar2b, Ranbp3l, Ophn1, Gale, Vdr, Arhgap11a, Pakap, Clmp,
Vegfd, Myf5, Nusap1, Vash2, Pde3b, Ckap2l, Fam3c, Kif23, Tgm5, Gpr176, Ramp2, Maged2, Gpd2, Parpbp, Rnf150, Prrx1, Bcat1, Asb5, Lrrc75b, Nt5dc2, Cp, Birc5, Ccnd2, Rasl11a, Sncaip,
Anln, Peg10, Alox5ap, Niban1, Ptgfr, Vmp1, Grem1, Bub1, Ccng1, Hspb6, Racgap1, Popdc1, Gys1, Gprin3, Ugdh, Cdhr1, Pstpip2, Nsg1, Ptgs1, Pde7b, Sec16b, Ereg, Knstrn, Zc3h12a, Pip4k2a,
Ttk, Fst, Nuf2, Nfkbiz, Pde4d, Gas2, Hlx, Cip2a, Ldb3, C1qtnf6, Tcaf2, Fmo1, Serpine2, Gorab, Prc1, Rcan2, Tob1, Lmo4, Crabp2, Emc2, Calm1, Ube2c, Gja1, Capn6, Ptn,
Kalrn, Fgf7, Ca8, Apbb1ip, Dynap, Lbh, Alcam, Ect2, Ablim1, Clspn, Sphk1, Adam12, Matn2, Palld, Cdc20, Pcdh7, Kif2c, Cdca2, Spdl1, Vcan, Tlr2, Echs1, Snai2, Epha1, Csgalnact1,
Ccl7, B4galt5, Prss23, Npr3, Septin6, Gpsm2, Gtse1, Snx7, Psrc1, Sulf2, Acadm, Ncapg2, Dpy19l1, Diaph3, Cd276, Ercc6l, Tent5a, Lcn2, Fgf10, Tesk2, Pak1, Enpp3, Ankrd1, Ass1, Ptgs2,
Ddit4l, Mid1, Igsf10, Pcdh18, Hgf, Egr1, Ccna2, Il13ra1, Bmpr1b, Sptssa, Stard4, Plk2, Mad2l1, Ncapg, AIM1, Sms, Ctxnd1, Il1rn, Tceal8, Cdca3, Arsj, Dlgap5, Pclaf, Cep55, Rcn1,
Prickle1, Csrp2, Fam131b, Smc2, Aldh1l1, Npnt, Ca3, Adamts1, Zfp365, Cenpf, Plk4, Pla2g4a, Glipr2, Stc1, P2rx6, Brinp3, Ddias, Idi1, Nek2, Kif11, Cxcl1, Lox, Hmgcr, Stmn2, Ndc80,
Hmmr, Ptpn22, Cyp1b1, Bub1b, Aspm, Slc1a3, Cxcl5, Cavin2, Ccnb2, Sgk1, Dcxr, Il33, Tes, Lrrc17, Mcm4, Mki67, Scd1, Prr11, Pimreg, mt-Nd3, Hmgcs1, Top2a, Apln, Unc5c

Study: GSE150349
